# Sodium-Acetate

Organism: Homo sapiens
Source: Enrichr library LINCS L1000 Chem Pert Consensus Sigs
Set type: genes differentially expressed after treatment with a drug or compound
Resource: https://maayanlab.cloud/sigcom-lincs/#/Download

Up-regulated or higher (246):
A2M ABHD3 ADCY1 ADH1B AEBP1 AKAP12 ALDH1A3 ANGPT2 ANPEP ANXA1 AP5M1 APEX1 APOD AREG ASPH BCAP29 BTG3 C1QB CA2 CALD1 CAPRIN1 CAVIN1 CCL19 CCN2 CCNB1
CCT8 CD9 CDC20 CEMIP CFD CIAO3 CLDND1 CLMN CLNS1A CLP1 CNN1 CNN3 COG5 COG7 COL4A2 COQ8A CRABP2 CRK CRYBG1 CSTA CTR9 CTSB CTSZ CXCL10 CXCL13
CXCL9 CYB561 DCBLD2 DDX39A DLD DNAJC2 DNM1L DOCK4 DPY19L4 DSP DUSP1 EAPP EHF EIF3M ELN EMCN EMP1 EPAS1 ETHE1 FABP5 FADS3 FBXL14 FGFBP1 FKBP4 FLNA
FYB1 G3BP1 GLUL GMDS GNG11 GNMT GOLT1B GRB2 HACD2 HIRA HLA-DPA1 HLA-DPB1 HLA-DQA1 HLA-DQB1 HMG20B IFT38 IGF1 IGFBP4 IGFBP5 IGFBP6 IL10RB IL27RA INHBA ISOC1 ITGA2
ITGA6 ITGAE KIF5B KLF10 KRT13 KRT14 KRT15 KRT19 KRT5 LAMB1 LAMP5 LAP3 LPXN LSM5 LTF MAGEA12 MAGEA3 MAGEA6 MAGEB2 MAMLD1 MAOB MAPK1 MAT2B MDK MLF2
MRPL58 MSMB MT1E MT1F MT1G MT1H MT1HL1 MT1M MT1X MT2A MYLK NCAPD3 NCK1 NDUFA5 NEK2 NELL2 NETO2 NIPSNAP2 NKX3-1 NME4 NME7 NMU NOTCH2 NR2F1 NUDT6
NUP85 NUPR1 OAT ORC5 OXSM PAK1IP1 PBK PCLO PCP4 PDCD10 PDCD4 PDK4 PFKL PHB2 PITX1 PMP22 PNKP POLG2 POSTN PPARG PPID PPP3CA PRAME PRKAR2B PTMS
PTN PTPRG PTS PTTG1 RBM34 RESF1 RGCC RGS10 RPF1 RPRD1A RSL1D1 RTCA RTN1 S100A2 S100A6 SDC2 SDHAF3 SERPINA3 SERPINE2 SERPINF1 SGCE SIGIRR SIRT3 SLC26A2 SLC35A3
SMAD1 SMURF2 SNAI2 SNAP25 SNCA SNRPE SORD SPON1 SRPX SS18 STAG3 STEAP1 STK17A STMN2 SV2B SYNCRIP SYT1 TAGLN TAX1BP3 TCFL5 TGFB1I1 TGFBR2 THAP12 TIGAR TIMP3
TMEM14A TMEM158 TMEM50B TMT1A TNC TPSAB1 TPSB2 TSPYL5 TWF1 UBE2G2 UBE2S USP16 UVRAG VAMP1 VSNL1 VTCN1 WAC YME1L1 ZKSCAN1 ZNF277 ZNF652

Down-regulated or lower (248):
ABCA12, ABLIM1, ACKR3, ACKR4, ACTC1, ADA2, ADGRG6, AIF1, AK4, AKR1B10, ALOX5, ALOX5AP, AMIGO2, AMOTL2, ARG1, ATF3, ATIC, ATP5MF, BAZ2B, BMP2, BMP6, BST2, CALML5, CASP10, CASQ2,
CCL4, CD34, CDA, CEACAM6, CHAC1, CHMP2A, CKAP4, CLC, CLEC3B, CLIC3, CLU, CRABP1, CST6, CTSE, CTSG, CTSH, CTSV, CXCL5, CYB5A, CYB5R1, CYB5R2, CYBB, DAPK1, DEFB1, DEPP1,
DHDDS, DLK1, DLX2, DNAJA3, DNAJB6, DNMT3B, DNTT, DRAM1, E2F2, ECM1, EDF1, EDN3, EGLN3, EGR3, ELOB, ENAH, F13A1, F5, FARP1, FBLN2, FBN2, FBP1, FCGR3B, FCN1, FKBP11,
FOSB, FRY, FXYD6, FZD10, GALNT7, GJA1, GNA11, GNAI1, GPC4, GPX2, GRAMD1C, GSTP1, GUCY1A1, GUCY1B1, HAL, HAT1, HEXB, HNMT, HNRNPA3, HOMER1, HOPX, HPGD, HSD17B2, HSPB8, IFI27,
IFI44L, IFI6, IFIT1, IFITM1, IGF2BP3, IL32, IMPA2, INAVA, INPP4A, ISG15, ITGAM, ITGAV, IVL, JUND, KCNE4, KCNK1, KLK5, KRT1, KRT23, LAMA3, LAPTM4B, LAT2, LIMCH1, LIN28A, LPCAT1,
LRIG1, LST1, LY75, LYPD1, MAST4, MEF2C, MEOX2, MGLL, MLPH, MRPS16, MS4A3, MTCL1, MTMR11, MX2, MYO6, NANOG, NCALD, NFAT5, NKG7, NSG1, NUTF2, OAS1, OAS2, OAS3, OBSL1,
OLFML2A, OLR1, OPHN1, P3H2, P4HA1, PARK7, PCGF2, PDZK1IP1, PELI1, PER2, PGAM1, PGC, PHLPP1, PLAAT3, PLAC8, PLAGL1, PLBD1, PNMA2, PPFIBP2, PPP2R2B, PRKCH, PROM1, PRUNE2, PSAP, PSMA7,
PTCH1, PTHLH, PUDP, QPCT, QPRT, RBPMS, RCBTB2, RELB, RNASE1, RND3, ROBO1, RRBP1, RUFY2, RXRA, S100A12, S100A8, S100A9, S100P, SAMD4A, SCD, SCD5, SEC16A, SEC24A, SELENOW, SEMA5A,
SERPINA1, SLC39A8, SLC4A4, SLC5A6, SLC6A14, SLC7A5, SLCO3A1, SMC1A, SORL1, SPINK1, SPINK2, SPP1, SRC, STOM, SULT1C2, SUSD5, TACSTD2, TARBP1, TARP, TCIM, TENT5A, TFPI, TLE4, TLR4, TMX4,
TNFSF10, TNFSF13, TNS3, TREM1, TRIM16, TSC22D2, TSPAN8, TUBA4A, TUBB2B, TUFT1, UBA1, UBR4, UCHL1, USP9X, VAMP8, VDAC1, VNN1, VPREB1, WIF1, WWC3, ZMYND8, ZNF586, ZNF83
